Organism: Homo sapiens
Source: Harmonizome dataset Tahoe Therapeutics Tahoe 100M Perturbation Atlas
Set type: drug perturbation
Association: gene-drug perturbation associations by differential expression of gene following drug perturbation
Measurement: gene expression by RNA-seq

Increased expression (100):
AREG, USP34, ANXA1, EEF2, ERRFI1, AKAP12, RAB7A, KRR1, PGK1, HERC4, EIF4G1, ANKRD12, TPM3, RBM39, ANKRD17, NR2F1, LDHA, EGR1, HSP90AA1, CCNL1, SLC2A3, SRRM2, SCD, SLC38A1, IFIH1,
HSP90AB1, BPTF, PNN, PPP6R3, ANKRD36, DDX5, AKAP9, LOC102724023, HIVEP2, CSNK1A1, BRD2, EIF4B, TNRC6B, PABPC1, HMGA1, TRA2B, ATXN2, LUC7L3, ASPH, HNRNPU, PPP1R15A, P4HA1, RB1CC1, IARS1, TBC1D32,
GOLT1A, TMEM41B, NACA, KMT2D, GABARAPL1, KDM3A, OLR1, GOLGB1, PRRC2C, ATP11A, CUBN, WDR43, PITPNC1, HNRNPR, HEATR1, FAT1, ZCCHC7, RNMT, DHX40, ILF3, NOLC1, SYNCRIP, RSRC2, TXNRD1, BLZF1,
MBD5, PRKRIP1, RAB10, LRBA, BIRC6, AFF4, RBM4, CEP350, EIF4H, KTN1, UBE2D3, ZNF207, GOLIM4, ZBTB20, ELP2, PEG10, EHBP1, PSMD12, TIPARP, POLR2A, CLIP1, GCG, ZFYVE16, FN1, FTH1

Decreased expression (100):
- GAPDH (glyceraldehyde-3-phosphate dehydrogenase)
- TMSB10 (thymosin beta 10)
- VIM (vimentin)
- RPS27A (ribosomal protein S27a)
- AHNAK (AHNAK nucleoprotein)
- UBC (ubiquitin C)
- PDE4D (phosphodiesterase 4D)
- ZNF804A (zinc finger protein 804A)
- CELF2 (CUGBP Elav-like family member 2)
- SEMA3A (semaphorin 3A)
- RPLP1 (ribosomal protein lateral stalk subunit P1)
- RPL19 (ribosomal protein L19)
- CTNNA1 (catenin alpha 1)
- BCHE (butyrylcholinesterase)
- SLC38A2 (solute carrier family 38 member 2)
- ARL6IP1 (ARL6 interacting reticulophagy regulator 1)
- HSPA5 (heat shock protein family A (Hsp70) member 5)
- RACK1 (receptor for activated C kinase 1)
- RPS8 (ribosomal protein S8)
- RPS29 (ribosomal protein S29)
- NLGN1 (neuroligin 1)
- ALDH1A1 (aldehyde dehydrogenase 1 family member A1)
- PCDH7 (protocadherin 7)
- TOP2A (DNA topoisomerase II alpha)
- MDM2 (MDM2 proto-oncogene)
- MGAT4C (MGAT4 family member C)
- CRIM1 (cysteine rich transmembrane BMP regulator 1)
- MPG (N-methylpurine DNA glycosylase)
- ZSWIM6 (zinc finger SWIM-type containing 6)
- MYL12B (myosin light chain 12B)
- ENO1 (enolase 1)
- SMURF2 (SMAD specific E3 ubiquitin protein ligase 2)
- SNCA (synuclein alpha)
- ERO1A (endoplasmic reticulum oxidoreductase 1 alpha)
- ADGRG6 (adhesion G protein-coupled receptor G6)
- DLC1 (DLC1 Rho GTPase activating protein)
- TENM3 (teneurin transmembrane protein 3)
- RAD21 (RAD21 cohesin complex component)
- MYPN (myopalladin)
- FAF1 (Fas associated factor 1)
- LOC112694756 (uncharaterized LOC112694756)
- DPYD (dihydropyrimidine dehydrogenase)
- MARCHF6 (membrane associated ring-CH-type finger 6)
- RPS19 (ribosomal protein S19)
- XPO1 (exportin 1)
- DTNA (dystrobrevin alpha)
- PTMA (prothymosin alpha)
- TPI1 (triosephosphate isomerase 1)
- NPM1 (nucleophosmin 1)
- MMP12 (matrix metallopeptidase 12)
- RPL23 (ribosomal protein L23)
- RPS24 (ribosomal protein S24)
- YBX1 (Y-box binding protein 1)
- RPL36 (ribosomal protein L36)
- PDIA4 (protein disulfide isomerase family A member 4)
- RPL27 (ribosomal protein L27)
- NCEH1 (neutral cholesterol ester hydrolase 1)
- FGD4 (FYVE, RhoGEF and PH domain containing 4)
- PDGFC (platelet derived growth factor C)
- RPS16 (ribosomal protein S16)
- EGLN1 (egl-9 family hypoxia inducible factor 1)
- NFE2L2 (NFE2 like bZIP transcription factor 2)
- ZFR (zinc finger RNA binding protein)
- BIRC3 (baculoviral IAP repeat containing 3)
- APBB2 (amyloid beta precursor protein binding family B member 2)
- RPLP2 (ribosomal protein lateral stalk subunit P2)
- H1-0 (H1.0 linker histone)
- RPS2 (ribosomal protein S2)
- DNAH14 (dynein axonemal heavy chain 14)
- TM7SF3 (transmembrane 7 superfamily member 3)
- AP3B1 (adaptor related protein complex 3 subunit beta 1)
- RPL37 (ribosomal protein L37)
- RPL12 (ribosomal protein L12)
- RPS12 (ribosomal protein S12)
- RPS13 (ribosomal protein S13)
- RTN4 (reticulon 4)
- RIMS2 (regulating synaptic membrane exocytosis 2)
- SEC22A (SEC22 homolog A, vesicle trafficking protein)
- SPAG9 (sperm associated antigen 9)
- RPL26 (ribosomal protein L26)
- EGLN3 (egl-9 family hypoxia inducible factor 3)
- VEZT (vezatin, adherens junctions transmembrane protein)
- ANKRD28 (ankyrin repeat domain 28)
- RPS27 (ribosomal protein S27)
- NFAT5 (nuclear factor of activated T cells 5)
- DNAJC1 (DnaJ heat shock protein family (Hsp40) member C1)
- VTI1A (vesicle transport through interaction with t-SNAREs 1A)
- FOXO3 (forkhead box O3)
- USP53 (ubiquitin specific peptidase 53)
- ARB2A (ARB2 cotranscriptional regulator A)
- RERE (arginine-glutamic acid dipeptide repeats)
- RPS20 (ribosomal protein S20)
- UBB (ubiquitin B)
- ERO1B (endoplasmic reticulum oxidoreductase 1 beta)
- TUBB6 (tubulin beta 6 class V)
- ATP2A2 (ATPase sarcoplasmic/endoplasmic reticulum Ca2+ transporting 2)
- SEMA3C (semaphorin 3C)
- NR5A2 (nuclear receptor subfamily 5 group A member 2)
- PARD3 (par-3 family cell polarity regulator)
- RTN3 (reticulon 3)

Gene set: Allopurinol_A-427
Allopurinol perturbation in A-427 cell line (Tahoe Therapeutics)
